Organism: Homo sapiens
Source: Enrichr library Sciplex Drug Perturbation Signatures 2025
Set type: genes differentially expressed after treatment with a drug or compound
Resource: https://jaspar.elixir.no/

Up-regulated or higher (498):
AAK1 ABCA3 ABCC1 ABCE1 ABHD3 ABRAXAS2 ACSM3 ACTN4 ADAM15 ADAMTS14 ADARB1 ADD3 ADGRB3 AFG2A AGAP1 AKAP1 AKAP9 ALDH1A2 ALDOC ANAPC5 ANKRD12 ANO10 ANTXR2 ANXA11 APOC1
APPL2 ARFGEF1 ARG2 ARHGAP12 ARHGAP17 ARHGAP18 ARHGAP21 ARHGAP6 ARHGEF2 ARID1A ARL15 ASCC1 ASPH ATAD2 ATE1 ATF7IP ATG10 ATM ATP11B ATP8B2 ATP9B ATRX ATXN7L1 BABAM2 BCAS3
BCL2L1 BCL2L13 BICD1 BLTP1 BMP2K BMPR1A BPTF BRCA2 BTAF1 BTBD7 BTNL9 C2CD2 CALB1 CAMK2G CAMKMT CAND1 CASS4 CATSPERB CCDC6 CCDC77 CCDC91 CDC27 CDK13 CDK6 CELF2
CEP170 CEP192 CEP250 CEP89 CFAP161 CHST11 CLNS1A CLOCK CLSTN1 CMAS CMC4 CMPK1 CNBP CNKSR3 CNOT10 CNTNAP2 COA1 COMT COX5A COX8A CPED1 CPPED1 CPSF4 CRADD CREB1
CREB3L2 CREB5 CRPPA CRTC3 CSTF3 CTSD CTSH CTTN CUX1 CYTH3 DCAF6 DCAF7 DCBLD1 DDIT4 DENND4A DENND5A DENR DGLUCY DHRS3 DHX30 DKC1 DLGAP4 DMD DNAH8 DNM1L
ECD ECE1 EEIG2 EIF2AK1 ELF2 ELL2 EMC3 EPB41 ERC1 ESRRB EXOC6B EYA3 EZH2 FAF1 FAM13A FAM168B FAM178B FAM184A FARP2 FBXL13 FBXL4 FBXO11 FBXO28 FBXO42 FDPS
FGF13 FGGY FLOT2 FNBP1 FNDC3A FNDC3B FRYL FUT8 GABPB2 GALK2 GGA1 GLCCI1 GLG1 GMPS GNAI3 GOLGA1 GOLGA4 GOLM2 GOLPH3L GPAT3 GRB10 GRK3 GRK5 GTF2A1 GTF2B
GTF2I HAUS2 HBG2 HDAC3 HDAC7 HEPH HERC2 HERC4 HIBADH HIPK2 HLTF HMBOX1 HMGCR HMGCS1 HOOK3 HS2ST1 HSPD1 HUWE1 IMMP1L INPP4A INTS10 INTS9 INVS IPO8 IPO9
ITCH ITFG1 ITGA5 ITSN2 JARID2 JMJD1C KANSL3 KATNA1 KATNIP KAZN KCTD20 KDM2B KDM4B KIAA0232 KIAA1328 KIF13A KIF2A KLHL5 KPNA3 LGALS8 LIMA1 LMTK2 LNPEP LRP12 LRRC4B
LRRFIP2 LSM7 LTBP1 LUC7L3 LYPLAL1 MAN1A1 MAN2A1 MAP2K5 MAP4K3 MAPK14 MAPK8 MAPRE2 MARCHF3 MBOAT7 MED12 MICU1 MIGA1 MINDY2 MRTFA MSI2 MTMR3 MYCBP2 MYH10 MYO18A MYO18B
MZF1 N4BP2L2 NABP1 NAMPT NBEAL1 NCAM2 NCOA1 NDUFA10 NFIA NFIB NIPSNAP2 NLK NME7 NMU NONO NOP58 NT5C2 NUDT19 NUMB NUP98 NVL P4HA1 PAFAH1B1 PAIP2 PALS2
PAN3 PARD3B PAXIP1 PDCD7 PDE3B PEAK1 PEX14 PHACTR4 PHKA2 PHKB PHTF2 PIAS1 PIK3CB PLCB1 PLCL1 PMEPA1 PNPT1 POC5 POFUT3 POLG2 POM121 PPIG PPM1B PPM1H PPP1R9B
PPP2R5A PPP3CC PPP4R2 PRKCA PRKCB PRMT2 PROS1 PSD3 PTH2R PTPN12 PTPRC PUDP QPRT RAB11FIP1 RAB1A RAB5A RABEP1 RABGAP1L RAD21 RAP1A RAPGEF1 RARS2 RASA2 RBM10 RBM28
RCC2 RCOR3 RCSD1 RERE RINT1 RLF RNF24 RNF4 RORA RPL14 RPL5 RSPH3 RUNX1 SAMSN1 SARAF SCAF11 SCAI SCAMP4 SCAND3 SCAPER SCD SCN9A SDCCAG8 SDHC SEC24B
SEL1L3 SEMA4B SENP6 SEPTIN6 SERPINA2 SESN1 SETD2 SETDB1 SFMBT2 SFXN5 SH3D19 SH3GLB1 SH3KBP1 SHLD2 SHQ1 SIK3 SKP1 SLA2 SLC22A23 SLC25A33 SLC25A37 SLC35D4 SLC35F5 SLC39A11 SLC44A5
SLC6A8 SLC7A1 SLC7A11 SLTM SMARCB1 SMARCC1 SMIM44 SNRPA SNRPC SNX27 SNX29 SNX6 SORBS1 SOX5 SPATS2 SPIRE1 SPNS1 SPPL2B SREBF2 SRPK2 SSR1 ST8SIA6 STAT2 STAU2 STIM1
STK24 STRBP STXBP5 SUCLG1 SUMO2 SUPT3H SUSD1 SYMPK SYNGAP1 SYNRG TAF15 TALDO1 TANGO6 TAOK3 TARS1 TBC1D31 TBC1D5 TBCD TCEA1 TCF12 TENT2 TESK2 TEX2 TFCP2 TFR2
TGFB1 TGFBR3 THAP6 THOC2 TLN1 TMEM135 TMEM165 TMEM192 TMEM267 TMEM33 TMEM68 TMEM87B TMOD1 TMT1A TNFAIP8 TNKS TOP6BL TPGS2 TPI1 TPK1 TPM3 TPP2 TRA2A TRAK2 TRAP1
TRAPPC12 TRPS1 TTC17 TTC28 TTC3 TUT4 TWSG1 TXNL4B TXNRD1 TYW1 UBE2H UBE2Q2 UBE3C UBR3 UBXN2B UPF3B URI1 USO1 USP15 USP4 USP42 USP48 USP6NL UTRN VAMP4
VAPA VCP VPS41 VPS8 VRK1 VWDE WASF2 WDHD1 WDR43 WIPI1 WNK1 WSB1 XPO1 XPOT XPR1 ZCCHC7 ZDHHC17 ZFP36L2 ZKSCAN1 ZNF106 ZNF490 ZNF701 ZNF706

Down-regulated or lower (500):
ABCB10 ABCC4 ABCF1 ABL1 ACBD3 ACSL4 ACTR2 ACTR3 ADAM10 ADCY7 ADGRV1 ADIPOR2 AFF1 AGPAT3 AGPAT4 AGPS AHCY AIG1 ANK1 ANKIB1 ANKRD11 ANP32B ANXA1 AOPEP API5
ARID1B ARID2 ARV1 ASH1L ASH2L ASPM ATP1A4 ATP6V0E1 ATP6V1A B2M B4GALT5 BBX BIRC6 BNIP3L BOD1L1 BRAF BRCA1 BRD4 BRIP1 BRWD1 BSG CALN1 CANX CAP1 CBL
CBX1 CC2D1A CCDC138 CCND3 CCNF CCNI CCT2 CDC14A CDC42BPA CELF1 CENPC CEP128 CEP85L CERS6 CHCHD2 CHD1L CHD9 CHLSN CLASP1 CLASP2 CLEC16A CLPTM1 COG5 COMMD10 COPA
COX6A1 COX7A2 CRKL CRY1 CSE1L CSMD1 CSPP1 CTDSPL2 CTNNA1 DBF4 DCAF5 DCP1A DCTN2 DDX17 DENND1A DHDDS DHX15 DIAPH3 DIP2B DLGAP3 DLGAP5 DNAJB6 DNAJC5 DNAJC6 DNPEP
DST DTNBP1 ECM1 EEA1 EEF1D EEF2 EGLN1 EIF2B3 EIF3H EIF3I EIF4B EIF5AL1 EIF5B ELOF1 ELOVL5 ELOVL6 EML4 ENO1 EP300 EPB41L5 EPHB6 ERI3 ETF1 EVL F2RL3
FAM117A FAM120A FAM171A1 FHIT FKBP15 FKBP5 FNBP4 FOXJ3 FOXK2 FUCA2 FXN GAB2 GALNT15 GALNT2 GAPDH GAPVD1 GART GATA1 GATAD1 GATAD2A GDA GDI2 GFPT1 GIGYF2 GLYR1
GMPR GNAQ GNPDA1 GPHRA GSE1 GTF2F2 H2AZ2 HADHA HAT1 HBG1 HDAC8 HEATR1 HECTD1 HERC1 HLCS HMGA1 HMMR HNRNPD HNRNPUL1 HSP90AB1 HSP90B1 HSPA5 IARS1 IGF2BP2 IMMP2L
IMMT INTS8 IPO7 IQGAP1 ITPR1 KDM3B KIF14 KMT2A KMT2C KMT5A KNL1 KNTC1 KPNA6 KPNB1 KRI1 KRT8 KYNU LARP1 LDHA LDLR LETMD1 LIMS1 LIN28B LONP1 LYN
MACC1 MAD1L1 MAP1B MAP3K5 MAP4 MARCHF5 MBD4 MCAM MCM7 MCU MDN1 MECP2 MED27 MEF2C MEIS2 MICAL3 MIPOL1 MKI67 MLH1 MORF4L2 MRPS18B MRPS21 MRPS25 MSN MTF2
MTFR1 MUSK MYB MYDGF MYO9B MZT2B NAV1 NCAPG NCAPG2 NCBP1 NCOR1 NDUFS4 NDUFS6 NEBL NEK1 NELFB NFATC3 NFE2 NFE2L2 NFYC NGLY1 NIPBL NLN NPLOC4 NR3C1
NRDC NSD2 NT5C3A NUCB1 NUDC NUDT4 NUFIP2 NUSAP1 ODF2 OIP5 OPA3 ORC3 OXNAD1 P4HB PA2G4 PANK2 PARK7 PARPBP PBRM1 PCDH9 PDE8A PDPK1 PDS5A PDXDC1 PFKFB4
PFN1 PHF14 PHIP PI4KA PIBF1 PIGL PKM PKN2 PLCD1 PLEKHA5 PLIN4 POLA1 POLK POLR1A POLR2B POTEF POU2F1 PPARD PPARGC1B PPIB PPIP5K2 PPM1E PPM1F PPM1G PPP1R2
PPP2R5C PPP2R5E PRAME PRC1 PROC PRPF40A PRPF6 PRPF8 PRR16 PRRC2C PSMD1 PSPC1 PTGES2 PTK2B PTPN7 PTPRB PUM1 PUS7 RAB10 RAB3GAP2 RAB7A RACK1 RAD54L RALY RANBP1
RANBP10 RANBP9 RAP1B RASSF3 RB1CC1 RBBP4 RBM15 RBM3 RC3H1 RELN REST REV3L RFC4 RHEB RIC1 RIPOR3 RNF215 RNF217 RNF41 RNPS1 ROCK2 RPL13A RPL15 RPL23A RPL28
RPL29 RPL30 RPL32 RPL38 RPL4 RPL8 RPLP0 RPLP1 RPRD1A RPRD2 RPS14 RPS16 RPS18 RPS2 RPS23 RPS29 RPS3 RPS5 RPSA RPTOR RRAS2 RRP36 RSBN1L RSF1 RSL1D1
RSRP1 RUFY1 SAFB2 SBNO1 SCAF4 SCLT1 SDHA SEC11A SEC31A SELENOI SENP5 SEPTIN9 SERBP1 SET SETD5 SF3A2 SH3GL1 SKAP2 SLC1A5 SLC20A2 SLC25A13 SLC25A42 SLC2A3 SLC31A1 SLC38A1
SLC6A6 SLCO2B1 SMIM14 SMYD3 SND1 SNRNP70 SNRPB SNX3 SON SOS1 SOS2 SPG7 SPPL3 SPRED2 SPTLC2 SQSTM1 SRGN SRSF10 SSBP2 SSX2IP ST6GAL1 STAG2 STARD4 STIP1 STK38
SUGP2 SZRD1 TAC4 TACC3 TAOK1 TBC1D22B TCAF1 TCAIM TCP1 TENM1 TFRC TIMM9 TIMP1 TM9SF2 TMEM131 TMEM181 TMEM209 TMEM63A TNPO1 TNPO2 TOM1L1 TOP2A TOX4 TPM4 TPR
TRAPPC10 TRAPPC8 TRIM24 TRIM33 TRIM56 TRIT1 TSLIG1 TUBB TUG1 TXLNG TYK2 UAP1 UBE2G2 UBE2J2 UBL4A UBXN2A UCHL5 UGGT1 UPF3A UQCRH USP14 USP24 USP32 USP8 USP9X
UTP4 VDAC1 VIM VPS13C VPS35L VTA1 WTAP WWC2 WWOX XPO5 XRCC2 YME1L1 YWHAB YWHAE ZBTB38 ZC3H8 ZDHHC14 ZNF292 ZNF318 ZNF326 ZNF367 ZNF451 ZNF609 ZNFX1 ZYG11A

Gene set: K562 PD98059 10NM 24H
